Genes Changed In Cerebellum Of Dox Treated FRDAkd Mice At 16 Wk GSE98790
Homo sapiens, Enrichr library HDSigDB Human 2021

Study: GSE98790
Set type: gene signatures collected for Huntington's disease research
Resource: https://www.hdinhd.org/

Genes (61):
- EMP2 (epithelial membrane protein 2)
- CIB2 (calcium and integrin binding family member 2)
- CPSF4L (cleavage and polyadenylation specific factor 4 like)
- ZNF429 (zinc finger protein 429)
- CYB5R3 (cytochrome b5 reductase 3)
- H2AC8 (H2A clustered histone 8)
- H2AC4 (H2A clustered histone 4)
- CRELD2 (CRELD disulfide isomerase 2)
- DPYSL4 (dihydropyrimidinase like 4)
- SLC6A13 (solute carrier family 6 member 13)
- OGN (osteoglycin)
- CCDC117 (coiled-coil domain containing 117)
- RCSD1 (RCSD domain containing 1)
- RTEL1 (regulator of telomere elongation helicase 1)
- MAL (mal, T cell differentiation protein (MAL blood group))
- H2AC7 (H2A clustered histone 7)
- TNC (tenascin C)
- HSPA1A (heat shock protein family A (Hsp70) member 1A)
- XBP1 (X-box binding protein 1)
- PDIA4 (protein disulfide isomerase family A member 4)
- ZNF665 (zinc finger protein 665)
- PCCA (propionyl-CoA carboxylase subunit alpha)
- RBM3 (RNA binding motif protein 3)
- GPR17 (G protein-coupled receptor 17)
- PRXL2A (peroxiredoxin like 2A)
- HSPA1B (heat shock protein family A (Hsp70) member 1B)
- MKKS (MKKS centrosomal shuttling protein)
- CHRD (chordin)
- FMOD (fibromodulin)
- SNAPC3 (small nuclear RNA activating complex polypeptide 3)
- NNAT (neuronatin)
- INTS6L (integrator complex subunit 6 like)
- ZNF880 (zinc finger protein 880)
- RMDN3 (regulator of microtubule dynamics 3)
- KRT24 (keratin 24)
- HSPB1 (heat shock protein family B (small) member 1)
- AKAP8 (A-kinase anchoring protein 8)
- SLC38A5 (solute carrier family 38 member 5)
- PDLIM2 (PDZ and LIM domain 2)
- PTPRR (protein tyrosine phosphatase receptor type R)
- PROM2 (prominin 2)
- ZNF160 (zinc finger protein 160)
- RARRES2 (retinoic acid receptor responder 2)
- BBC3 (BCL2 binding component 3)
- MYOC (myocilin)
- OLFM3 (olfactomedin 3)
- TMEM100 (transmembrane protein 100)
- MAPK12 (mitogen-activated protein kinase 12)
- LAPTM5 (lysosomal protein transmembrane 5)
- FAM234A (family with sequence similarity 234 member A)
- ZNF347 (zinc finger protein 347)
- RAB31 (RAB31, member RAS oncogene family)
- PFKL (phosphofructokinase, liver type)
- CABP2 (calcium binding protein 2)
- TMEM87A (transmembrane protein 87A)
- ULK2 (unc-51 like autophagy activating kinase 2)
- CALR (calreticulin)
- DPY30 (dpy-30 histone methyltransferase complex regulatory subunit)
- CD70 (CD70 molecule)
- FXN (frataxin)
- BBLN (bublin coiled coil protein)
